Gene list: CRCGN013_HEPG2_24H:F08
Species: Homo sapiens
Database: Harmonizome dataset Carcinogenome Chemical Perturbation Carcinogenicity Signatures
Description: DMSO perturbation at 24 h in HEPG2 (Carcinogenome)
Set type: small molecule perturbation
Association: gene-small molecule perturbation associations by differential expression of gene following small molecule perturbation
Measurement: gene expression by L1000 assay

Increased expression (26):
- SSBP2 (single stranded DNA binding protein 2)
- LOC122526780 (uncharacterized LOC122526780)
- PPARG (peroxisome proliferator activated receptor gamma)
- CXCL2 (C-X-C motif chemokine ligand 2)
- TIAM1 (TIAM Rac1 associated GEF 1)
- MYLK (myosin light chain kinase)
- INPP4B (inositol polyphosphate-4-phosphatase type II B)
- BACE2 (beta-secretase 2)
- HLA-DMA (major histocompatibility complex, class II, DM alpha)
- HERC6 (HECT and RLD domain containing E3 ubiquitin protein ligase family member 6)
- SNAP25 (synaptosome associated protein 25)
- EPHB2 (EPH receptor B2)
- P4HTM (prolyl 4-hydroxylase, transmembrane)
- IKBKE (inhibitor of nuclear factor kappa B kinase subunit epsilon)
- KCNK1 (potassium two pore domain channel subfamily K member 1)
- RRAGA (Ras related GTP binding A)
- GPER1 (G protein-coupled estrogen receptor 1)
- RRS1 (regulator of ribosome synthesis 1)
- PROS1 (protein S)
- CHN1 (chimerin 1)
- EZH2 (enhancer of zeste 2 polycomb repressive complex 2 subunit)
- EVL (Enah/Vasp-like)
- CEBPZ (CCAAT enhancer binding protein zeta)
- EGF (epidermal growth factor)
- IKZF1 (IKAROS family zinc finger 1)
- TAC4 (tachykinin precursor 4)

Decreased expression (29):
TNIP1 CCNB2 PKIG ST6GALNAC2 TRIB3 TARBP1 FGFR4 ETS1 TXNDC9 GNAS SUPV3L1 MAPK13 CAB39 CRELD2 ADI1 LOC124907782 CRK EXT1 MYNN VDAC1 BAHD1 DEFA4 PHF21A PPP6R1 KIAA0040
AKAP8 TMEM41B DEFA3 USPL1
